GSE137818_5_v_0_brca2_mouse
Mus musculus (genes given as human orthologs), Harmonizome dataset RummaGEO Gene Perturbation Signatures

mouse 4t1 brca2 ko untreated bulk rna seq rep strain balbc/j breast cell line tumor model vs mouse 4t1 brca1 ko immunotherapy treated bulk rna seq rep strain balbc/j breast cell line tumor model (RummaGEO, )

Study: GSE137818
Link: https://rummageo.com/term-search?q=GSE137818
Set type: gene perturbation
Association: gene-gene perturbation associations by differential expression of genes across RNA-seq samples from NCBI GEO
Measurement: gene expression by RNA-seq

Increased expression (605):
POLM, SFSWAP, EZH1, ANKRD28, GUCY1B1, PPP1R37, SEMA7A, TGFB1I1, TRAM2, CNNM4, MCOLN1, SLC4A7, MAPK8IP3, DUS3L, LRRC45, BLACAT1, NPAS4, ARHGAP33, WIPF3, GNRH1, FAM47E, NEURL4, CAPS2, SNRK, COL13A1,
PWWP2A, MPP2, GRAMD1A, NGFR, LACTB2, TMEM255A, EVPL, RPL11, UGGT2, HDGFL2, C5orf34, OR2W1, ZFC3H1, E4F1, CXXC1, RARA, ARID5A, OR6J1, SPATA1, PRDM10, PCGF6, ZFP28, LAMC2, EMID1, CPSF7,
CFAP97D2, TONSL, MMP15, MDM4, GREB1L, BCL3, E2F5, ZNF618, PLEKHA5, LRATD2, C1orf159, LMNTD2, SAFB2, ZNF408, MAP4K4, RUNX2, MYRF, H1-0, ZNF335, REM2, PPARA, RPS6KB2, TNNT2, CDK13, TET2,
CDH5, FGD5, ZNF800, TTC14, COL4A2, TNRC6C, INO80D, ZFHX4, UBP1, GJA8, NXF1, RGS11, FMOD, RBM33, UNKL, CRYBG2, DMTF1, RASEF, CCNT2, ARFGAP1, OSBPL5, TAFA3, PDE3A, IGFN1, OR51A7,
CREBZF, CLK2, USHBP1, UBALD1, CLK3, ATP6V1G3, WSCD1, WDR97, BRD9, TSHZ3, BAZ2A, CENATAC, SLC27A3, FBRS, GIGYF1, SUPT20H, SH3GL1, KLHL3, ESYT1, PDE4D, SLC60A1, C10orf90, PDE2A, TMCO6, DCLK2,
SLC4A2, ESRRG, PSRC1, NOTCH4, MYCT1, ZFP57, TRIM3, DMD, KDM6B, RASIP1, LIMK2, FHIP1B, LRRTM4, SLC22A17, RTN2, GAPDHS, NRXN2, DDIT4, PLPBP, PER3, TENT4B, MINK1, CHKB, HTR1D, MBD6,
RSPH9, CLK1, ZNF639, TPO, ANKRD16, LIN7A, CD46, TRAF1, TAOK2, CEP72, AGBL5, DTX3, LCA5, C1QTNF12, RLF, CDC25B, DAPK1, NKTR, ULK3, ZBTB37, CLASRP, ARL8A, ABCC9, NID1, PCF11,
HCN1, PLEKHG1, CACNA1C, ARAP3, R3HDM1, SHE, MGA, USP48, ZNF276, STRADA, PPP1R12A, SLC16A4, BEND4, DOP1A, SMAD7, ZNF142, ARHGEF26, PTAR1, GLS, SEMA6C, MYO1B, B4GALNT3, ABCB6, PER2, KRT39,
AP3B2, HELZ, A3GALT2, NDST4, RUNDC3B, MORC1, INHBE, HOMER2, APLP1, NR1D2, GOLGA2, FAM89A, CABP1, PRP4K, CEP135, ARHGAP31, DQX1, PROSER1, CLIP4, MARCHF7, BHLHE40, SOX17, MYBL1, CEP120, CCBE1,
BLTP1, ADAMTS17, ARHGAP6, G2E3, CIZ1, ATXN7, USP28, GGT7, WDR48, KDM3A, PRR14, TRAK2, IBSP, ROBO1, TIPARP, GMPPA, PARP6, UCKL1, JUP, KCNJ8, CDK2, RBM25, ZBTB35, WHAMM, COL7A1,
PLK3, ABTB1, GALNT14, SPARC, ATG16L1, TEX9, MMP17, RSBN1, SF3B1, FHL2, EMCN, OR4D5, BBS9, YOD1, BRAF, CNTFR, CDK5R1, ATG4D, SIRT6, MXRA8, NOS3, PLXND1, GPATCH8, KCNQ1, DDB2,
GABRG1, VPS9D1, PKP1, PANK4, ZNF329, VAMP2, PLPP3, TANK, SYNPO, USH1G, GRM5, BAZ2B, NR1D1, CA11, THRAP3, CCDC163, SGCG, GPR153, ANAPC2, PAQR8, NID2, ACTL6B, ANKZF1, MAMDC4, GMEB1,
SLC4A3, FGF2, ZBTB8B, AGBL2, HECW2, ITGB8, ATXN7L2, AFMID, OTOP1, KANSL3, BEAN1, FAT4, ADCY4, FOSB, FAM135A, GTPBP2, ARFGEF3, HDAC7, ARRDC1, SYCP1, AUTS2, DLL4, DLC1, KDR, ZNF653,
BCL7A, TCF25, LY6H, MALT1, CCDC33, ADAMTS7, RAG2, STRA6, EDA, LCORL, C8G, IGFBP7, PCDH12, CNGA3, ENKUR, OR6P1, VSIG2, ERG, ENPP1, SLC45A3, FAM204A, SLC20A1, ZBTB46, ZNF598, FASTK,
HNRNPDL, PRRC2C, ANKRD34A, ENPP3, SRRM1, RFX5, GRK1, SETD7, EGFL7, PLEKHG2, METTL25B, GNG3, DBP, ARHGEF15, PIGO, CCDC8, RDH5, SNAPC4, CCNL1, DYRK1B, TNC, PAN2, STK25, SERINC5, CDKN1B,
SLIT3, MON2, AIPL1, PLEKHA4, KIAA1328, TRMT13, ECM1, BICRAL, ASXL2, DKK4, TMEM139, STX1A, PTBP2, TMEM88, APOLD1, AFAP1L1, PAXBP1, CCDC39, MTMR11, SLC24A5, BPIFC, CNTROB, NAP1L5, ZMYM6, TDRD5,
FADS3, RAB44, XNDC1N, CRISP2, PRPF39, ATP11B, RASSF6, CCDC73, CCNL2, CRTC2, TIE1, MCAM, ATG9B, CCDC160, EML3, FAM13B, SLCO5A1, PPP1R15A, SPATA6, PATL1, ZNF446, DYRK3, NAA80, UNK, TP53I11,
HMGCLL1, JMJD6, USP53, XRCC1, GUF1, TIAL1, RPL35, NFKBIZ, MED13L, BRD8, DOT1L, GLB1L, SYN1, TMEM245, COQ3, KCNE3, CASC3, MALL, ADAMTS10, KCNJ2, MBD1, PCDH17, ZBTB49, ACIN1, SHANK3,
TMCC2, TRIM39, AUP1, FNBP4, LRFN2, ATXN2L, UNC13A, YTHDC1, LUC7L, LAMC1, TCTN1, KANK1, FOS, IHO1, PLAG1, REEP1, LRIG3, UVSSA, MROH2A, SUGP2, ZDHHC17, ADAMTS1, ISL2, SCARB1, CARF,
CPLX2, MSANTD5, MLLT10, PSD2, CHN1, RNF157, FAM124B, DCHS1, MARK2, HYAL1, EDNRB, GRIN3A, REXO1, ARGLU1, RSKR, SEMA4C, HJURP, GABPB2, OOEP, WDR90, CSPP1, CACNA1B, GJD3, DGKE, SPIN4,
HYCC2, CHST1, SZT2, ZC3H3, FHIP2A, MXRA7, GOLM1, BEND7, CEACAM20, NMRK2, ZNF236, ATP10B, REV1, PHF12, CACNB3, LAMA4, SEMA6A, GTF3C2, TMEM94, SRRM2, SEMA6D, PDE7A, EIF2AK3, ARHGEF9, TRIM46,
TBX6, NOX4, SRSF11, ARNT, GGA3, CHRNA5, ENTR1, CLK4, SOX13, SFPQ, CCP110, SLC25A28, SRRT, SRGAP1, PARD6G, BCL6B, DACT1, FUZ, LENG8, DHX34, MYSM1, ADGRF5, CPT1B, SBK2, JAK3,
C1QTNF1, GPR4, EXOC3L1, SMG7, CLDN3, RSBN1L, TACR2, SF1, CCM2L, GPR142, C10orf120, ABHD18, VASH1, FAM193B, RTL4, PRPF38B, CYTH2, LDB2, PRRG3, GJD4, OR4E2, ERFE, MMRN2, GABBR1, DNAH17,
SAXO6, COL6A2, ARHGAP29, TSHZ2, ITPR3, SLC2A13, KCTD18, CACNB1, SYNM, KCNA6, THSD1, MIIP, PTK6, SLC36A4, ANKRD11, BOC, ROBO4, CEP295, PPOX, ALS2CL, TNIP2, TNRC6A, FLT4, THOC2, PRKAB2,
PNISR, CLCA2, ATOSA, OSGEPL1, PHF3

Decreased expression (171):
RPL21, TAF1B, WASHC3, CTSZ, ELP3, ECHS1, EIF3M, PDLIM2, PGAM5, PSMD10, M6PR, COMMD10, ARPC1B, RPL3, CRYL1, RPL18A, BLVRA, PSMG1, DIPK1A, ATG101, RPS18, SDHA, CDC42, PCCA, SRD5A3,
RPLP0, ATP5MF, PEMT, TXN2, TMEM51, MARCKS, LST1, GHITM, TMPRSS4, RPS24, HARS1, CSTF2T, CTSH, APEX1, ITPRIPL1, RPS16, TMBIM6, NUDT19, BRK1, RPS14, IDH1, ERP29, FBXO7, RPL29, ATP5MG,
VAMP8, RPS4X, C19orf25, SCARB2, CLDN7, PJA1, NBDY, RAB11A, PPP2R5C, DDX24, COPS6, PHF14, MGST1, SPTSSA, DPEP2, FKBP11, RPS3, RPL30, RPL26, RPS5, TTC1, NPC2, STX8, ACY1, LGALS9,
PAOX, NFS1, PNP, PGD, NAA38, HDAC1, SPTLC2, AKR1A1, LRRC25, GALK2, MDH1, RCBTB2, SH3BGRL, EFHD2, MRPL27, YIPF1, USE1, FCER1G, XDH, PSMC1, HSD17B10, GSKIP, BCAP31, PTGR1, RTCB,
RPS7, FRMD4B, CXCL16, CCT3, YWHAB, RPS15A, POLR3B, VPS50, VCP, SEM1, PIN4, PSMB5, ETFB, TXNL4A, C18orf54, C14orf119, NDUFA11, ACAA1, RPUSD4, PARG, AHSA1, OSGEP, GLRX, ATP5MC1, RPL35A,
RPL36A, OR51S1, UQCC3, BLMH, ARPC1A, BID, ZNF706, EIF3K, CRNKL1, CDK2AP1, FNTA, PEBP1, CFDP1, MICOS13, ADK, PSAP, DTWD1, PSMA3, ACSL6, BAG5, ECH1, HTATSF1, ATP6V1F, RPL17, PHACTR1,
LSM7, MICU2, CTSB, SDCBP, RPL22, ENOX2, CYBA, PAX6, CPQ, EIF3I, SLCO6A1, BIN3, MOB1A, RPL7A, MRRF, ACYP2, RPL6, UPF3A, AIF1, ATP5MJ, CNDP2
